# dequalinium chloride-1276

Organism: Homo sapiens
Source: Harmonizome dataset CMAP Signatures of Differentially Expressed Genes for Small Molecules
Set type: small molecule perturbation
Association: gene-small molecule associations by differential expression of gene following small molecule perturbation
Measurement: gene expression by microarray

Increased expression (99):
- A4GALT (alpha 1,4-galactosyltransferase (P1PK blood group))
- ADAM28 (ADAM metallopeptidase domain 28)
- ALX3 (ALX homeobox 3)
- APOL2 (apolipoprotein L2)
- ARIH2 (ariadne RBR E3 ubiquitin protein ligase 2)
- ARMC7 (armadillo repeat containing 7)
- BAD (BCL2 associated agonist of cell death)
- BAZ1B (bromodomain adjacent to zinc finger domain 1B)
- BTBD2 (BTB domain containing 2)
- CCND1 (cyclin D1)
- CCNT2 (cyclin T2)
- CCT6B (chaperonin containing TCP1 subunit 6B)
- CD47 (CD47 molecule)
- CDKN2D (cyclin dependent kinase inhibitor 2D)
- CEACAM6 (CEA cell adhesion molecule 6)
- CIZ1 (CDKN1A interacting zinc finger protein 1)
- CLCN7 (Cl-/H+ antiporter 7)
- CLEC4A (C-type lectin domain family 4 member A)
- CNGB3 (cyclic nucleotide gated channel subunit beta 3)
- COQ7 (coenzyme Q7, hydroxylase)
- COX4I1 (cytochrome c oxidase subunit 4I1)
- CSE1L (chromosome segregation 1 like)
- CYLC1 (cylicin 1)
- DCAF1 (DDB1 and CUL4 associated factor 1)
- DCAF15 (DDB1 and CUL4 associated factor 15)
- DGAT1 (diacylglycerol O-acyltransferase 1)
- DST (dystonin)
- EIF5 (eukaryotic translation initiation factor 5)
- FRY (FRY microtubule binding protein)
- GLG1 (golgi glycoprotein 1)
- GNB1L (G protein subunit beta 1 like)
- GNG7 (G protein subunit gamma 7)
- GNS (glucosamine (N-acetyl)-6-sulfatase)
- H2BC10 (H2B clustered histone 10)
- HEXIM1 (HEXIM P-TEFb complex subunit 1)
- HNRNPU (heterogeneous nuclear ribonucleoprotein U)
- IQCE (IQ motif containing E)
- KANK1 (KN motif and ankyrin repeat domains 1)
- KCNS1 (potassium voltage-gated channel modifier subfamily S member 1)
- KYNU (kynureninase)
- LIG3 (DNA ligase 3)
- LILRA6 (leukocyte immunoglobulin like receptor A6)
- LILRB3 (leukocyte immunoglobulin like receptor B3)
- LTC4S (leukotriene C4 synthase)
- MAPK3 (mitogen-activated protein kinase 3)
- MAST3 (microtubule associated serine/threonine kinase 3)
- MDC1 (mediator of DNA damage checkpoint 1)
- MEF2D (myocyte enhancer factor 2D)
- MIIP (migration and invasion inhibitory protein)
- MLLT10 (MLLT10 histone lysine methyltransferase DOT1L cofactor)
- MTRF1L (mitochondrial translation release factor 1 like)
- NEB (nebulin)
- NF2 (NF2, moesin-ezrin-radixin like (MERLIN) tumor suppressor)
- NNAT (neuronatin)
- NRP1 (neuropilin 1)
- OAS2 (2'-5'-oligoadenylate synthetase 2)
- PAFAH2 (platelet activating factor acetylhydrolase 2)
- PBX2 (PBX homeobox 2)
- PDE4B (phosphodiesterase 4B)
- PEX10 (peroxisomal biogenesis factor 10)
- PEX6 (peroxisomal biogenesis factor 6)
- PHC1 (polyhomeotic homolog 1)
- PIP5K1A (phosphatidylinositol-4-phosphate 5-kinase type 1 alpha)
- PSD4 (pleckstrin and Sec7 domain containing 4)
- PTTG1 (PTTG1 regulator of sister chromatid separation, securin)
- PWAR5 (Prader Willi/Angelman region RNA 5)
- PYGB (glycogen phosphorylase B)
- QTRT2 (queuine tRNA-ribosyltransferase accessory subunit 2)
- RAB3IL1 (RAB3A interacting protein like 1)
- RABEP1 (rabaptin, RAB GTPase binding effector protein 1)
- RABGAP1L (RAB GTPase activating protein 1 like)
- RNF126P1 (ring finger protein 126 pseudogene 1)
- RPS6KB2 (ribosomal protein S6 kinase B2)
- RSPH14 (radial spoke head 14 homolog)
- SEC14L1 (SEC14 like lipid binding 1)
- SEC23A (SEC23 homolog A, COPII component)
- SLC4A4 (solute carrier family 4 member 4)
- SLC8B1 (solute carrier family 8 member B1)
- SMAD3 (SMAD family member 3)
- SMG7 (SMG7 nonsense mediated mRNA decay factor)
- SNAPC2 (small nuclear RNA activating complex polypeptide 2)
- SPR (sepiapterin reductase)
- ST3GAL4 (ST3 beta-galactoside alpha-2,3-sialyltransferase 4)
- SULT1A2 (sulfotransferase family 1A member 2)
- TAF1A (TATA-box binding protein associated factor, RNA polymerase I subunit A)
- TAS2R10 (taste 2 receptor member 10)
- THOC5 (THO complex subunit 5)
- TMCC1 (transmembrane and coiled-coil domain family 1)
- TNFRSF21 (TNF receptor superfamily member 21)
- TOP3A (DNA topoisomerase III alpha)
- TPD52L1 (TPD52 like 1)
- TRABD (TraB domain containing)
- VCAN (versican)
- WDR91 (WD repeat domain 91)
- WDTC1 (WD and tetratricopeptide repeats 1)
- ZNF226 (zinc finger protein 226)
- ZNF473 (zinc finger protein 473)
- ZNF552 (zinc finger protein 552)
- ZNF667 (zinc finger protein 667)

Decreased expression (100):
ADM ALDOC ARG1 ATF3 ATP6V0E2 BNIP3 BNIP3L C1orf21 C3 CCDC47 CCNE2 CCRL2 CD69 CD83 CDKN1A CFP CHAC1 CHKB CHST10 CLEC7A CLN6 CPNE1 CYTIP DAAM1 DDIT4
DUSP5 EGR1 EGR2 ENO2 EOGT FCGR2B FICD FILIP1L GCA GPRC5C HAUS6 HCAR3 HILPDA HMGCS1 HP HSD17B7 HSPA13 IDI1 IL1B INSIG1 JUN KAT2A KDM3A KLF10 KLHL12
LINC00339 LMNB1 MBD5 MKNK2 MRPL52 MSMO1 NARF NCF1C NDRG1 NEU1 NFIL3 P4HA1 PDK1 PFKFB3 PFKP PHC2 PLOD1 PTGS2 PUDP RAB8B RGCC RGS13 RGS16 RGS2 RHOBTB2
RLF RNF187 RRAGA SLC2A3 SLC2A5 SLC6A8 SPP1 SREK1IP1 STK25 TAF15 TMEM158 TMEM45A TOPORS TREM1 TRIB1 TRNAU1AP TUBB6 TXNIP USP11 VGLL4 XPC ZCCHC2 ZNF14 ZNF395 ZNF654
